Organism: Homo sapiens
Source: Enrichr library Disease Perturbations from GEO
Set type: genes differentially expressed in disease samples or models against controls
Resource: http://www.ncbi.nlm.nih.gov/geo/

Up-regulated or higher (181):
ACVR2B ADGRG2 ADNP ALDOA ASPN B2M BACH2 BEX1 BMI1 BRINP1 BST2 C7 CADM1 CALM2 CCND2 CCT3 CD74 CHST1 CITED1 CKS2 CLTA COL2A1 CRABP2 CUTA DDX1
ECEL1 EEF2 EIF3H ENC1 EYA1 FTL FZD7 G6PD GAPDH GLYR1 GSTO1 GTF2IRD1 H2AC25 H3P6 HAS2 HLA-A HLA-B HLA-C HLA-DRB1 HLA-DRB5 HMGA2 HOXA9 HOXC10 HOXC6 HSD17B11
IARS1 IGF2 IGHG2 ITGA8 JARID2 KLK6 LAPTM4B LDHA LYPD1 MACROH2A2 MAT2B MCM2 MEOX1 MGP MIF MMD MT1HL1 MT2A NACA4P NBAS NBL1 NDUFAB1 NME1 NOP53 NPTX2
OPHN1 PCSK1N PDGFC PEG10 PGAM1 PHB2 PLVAP PRAME PRMT1 PSMA6 PTMAP5 QARS RACK1 RGS4 RGS5 RPL12 RPL13A RPL13AP6 RPL14 RPL15 RPL17 RPL18 RPL18AP3 RPL19 RPL23
RPL23A RPL26 RPL28 RPL29 RPL30 RPL31 RPL32 RPL34 RPL35A RPL36 RPL36A RPL37 RPL37A RPL38 RPL39 RPL4 RPL41 RPL5 RPL7A RPL8 RPS11 RPS12 RPS14 RPS14P3 RPS15
RPS15A RPS16 RPS17 RPS18 RPS19 RPS21 RPS23 RPS24 RPS26 RPS27 RPS27L RPS3 RPS3A RPS4X RPS5 RPS6 RPS7 RPS8 RPS9 RPSA SALL1 SHMT2 SINHCAF SIX2 SNRPA
SNRPB SNRPE SOBP SOX11 SRP14 SSR2 STAT4 TCEAL2 TCF4 THBS2 TIMP1 TMA7 TMEM100 TMSB10 TMSB15A TRIL TRIM28 TUBA1A TUBA1B TUBA1C UCHL1 UQCRH VPS72 WASF3 WDR6
XIST YBX1 YBX3 YWHAE ZMIZ1 ZNF423

Down-regulated or lower (419):
FTH1P5, CDH11, COL6A3, MGST3, MAGED2, PTMA, NARS1, ASAH1, SH3YL1, COL1A1, DKK1, PGRMC1, SEM1, CLIC5, LEPROT, ANXA2P2, CXCL12, CTSC, SIAH1, RAI14, NBPF10, MOXD1, RBM47, FLRT3, NPTN,
GATA3, COX8A, SEPTIN2, PLAGL1, RPS27A, FDFT1, HNRNPR, COX7C, COL3A1, RAC1, RHOBTB1, CCDC198, FERMT2, EIF3CL, MAFB, CREB3L2, NBPF15, PRPS2, PTH1R, TCF21, PDIA6, BIRC2, LITAF, TPM1, TSC22D1,
CXADR, POMP, SLC38A2, GSTA4, SPCS2P4, TMEM59, SLIT2, HNRNPA3, CYB5R3, EDNRA, ABCD3, GSTM3, COL1A2, TNS3, PCDH17, ODC1, GALNT11, COL4A2, MATN2, ATP5PO, LAMB1, DEFB1, ATP5MG, CAPZA1, PPP1R3C,
ADGRL2, MAGED1, RPLP0, PRDX6, CD24, HSPA8, KTN1, CYP1B1, GANAB, CIRBP, EIF3M, AMIGO2, MRPL33, CMTM6, FSTL1, SLC25A5, RPL22, BLCAP, MEST, RBMS1, COL21A1, CBLB, H2AC6, BTG1, UPK1A,
NCOA4, SNHG32, PNN, SNRPB2, CYCS, CCN1, BCAM, RTL8C, SREK1, MYL12B, ID2, SEC62, HSPD1, ARHGEF3, POSTN, HNF1B, PLEKHA5, CD99, NDRG1, TRIB2, HBA1, TUG1, COX7B, HMGN3, PTP4A2,
EIF3L, GOT2, COA3, CAPN2, EMX2, DHRS2, TGFBI, ALDH1A2, UBE4A, GTF2H5, H2AC19, MYH10, HSBP1, SLC25A36, MSN, FLRT2, PKD1P1, MECOM, PRR5-ARHGAP8, FBN1, COXFA4, CLTC, ATP5PD, COL4A5, ADAMTS1,
BASP1, ITGB1, PFN2, CANX, TCEAL4, GUCY1A1, OLFML3, HNRNPK, ZNF638, NRIP1, SAT1, SNAI2, RTRAF, CALB1, HNRNPA2B1, PLOD2, POLR2G, ATP5PB, ACTB, RPL27, LAMC1, COX4I1, H2BC21, RPS25, MIR1244-3,
ALDH1A1, PTPRO, LOC399491, RAB11FIP2, DBI, RPL36AL, COX6C, CD164, BDH2, CD81, ZWINT, SPARC, UBA52, SNX3, CYB5A, RPL6, MAL, SULT1E1, PCDH9, RBM39, PLS3, H3-3B, SH3BGRL, FZD4, ANKS1A,
S100A6, HBG2, CLK4, ARGLU1, SDCBP, NUCLEOLIN, PEG3, ERBB4, SUMO2, ATP8B1, MMP2, IDH1, PNRC2, ACTG1, ANXA5, JUP, PSMA4, NREP, MST1, IGFBP4, IVNS1ABP, UQCRQ, HSD17B12, NEBL, ITM2B,
CRYZ, NBPF20, TIMM8B, ARHGAP29, REN, LIMCH1, MATR3, BEX3, GLI1, DSTN, CALR, NPIPA1, RBBP7, SDC4, WSB1, PSMA3, TJP1, VPS35, COL4A1, MYLK, SPINK1, HNRNPA1P10, NACA, KCNJ15, HSPA1A,
ARMCX6, THSD7A, ARID5B, HSP90B1, ID1, SRSF5, HSPA5, MXRA7, TTC3, PTPRD, RPS13, NDFIP1, ATP5MC3, SUB1, MPC2, TAX1BP3, PLPP1, RPL24, CFL1, AKAP12, MSMO1, RPL3, VCAN, PARK7, NFE2L2,
SOX9, PLK2, DDX5, XPO1, TMEM47, ITM2A, ID3, SLC12A1, VAV3, GNG12, CDH1, NDUFC1, EEF1A1P9, TM9SF2, RND3, BRD2, ACTN4, MEIS2, KARS1, DECR1, EEF1G, PODXL, SERBP1, RGL1, YWHAQ,
DDX17, YPEL5, UQCR10, ITPRID2, GSTM2, HMGA1, RPS4Y1, LUC7L3, SET, RHOA, MYL6, EFNB2, LDB2, ADD3, PPIA, TMSB4X, NPHS2, H4C3, TMEM258, FAT1, LRRC17, PHGDH, FXYD2, ANXA2, FN1,
FOS, TRMT5, GPC3, HNRNPDL, FGFR3, TRIB1, TOMM7, FAM111A, HAUS2, SPATS2L, RPLP1, FOXD1, ALCAM, KDM5D, COL5A2, ATP5F1C, CD63, EPCAM, NDNF, NOTCH2NLA, SUCLG1, ATF4, LMO4, GNAS, TSPAN12,
CAPNS1, CRYBG1, TBX3, LMBRD1, GUCY1B1, MME, KCTD12, IER2, METTL9, RTN4, ADA2, SF3B5, DDIT4, PRCP, PSMC1, TMBIM6, DCP2, VIM, KMT5B, LAMA5, ANXA4, FBN2, MDH1, IGF2BP3, AFP,
RCN2, DNAJC15, HBB, SLC25A6, NDUFC2, RPL7, THAP12, ATP1B1, GGCT, ATP5F1A, LAPTM4A, EIF4A2, FOXC1, RPN2, SEPTIN7, ATP1A1, LDHB, ELF5, CTDSP1, JAG1, PCOLCE, PPDPF, PAM, APLNR, H2AZ1,
LGALS1, YWHAB, TBC1D9, DTX4, DDAH1, NBPF14, FAT4, HMGN2, GSTP1, ATP1B3, TOP2B, PTN, TGFBR3, UQCRB, KCNJ16, PMP22, CTSH, PDGFRA, TPBG

Gene list: Nephroblastoma C0027708 human GSE2712 sample 418
Study: GSE2712
